Organism: Rattus norvegicus
Source: Enrichr library DrugMatrix
Set type: genes differentially expressed in rat or human cells and tissues after a compound
Resource: https://ntp.niehs.nih.gov/drugmatrix/

Up-regulated or higher (363):
A2m, Aadat, Abcc6, Abhd14b, Abhd2, Acaa1b, Acadvl, Ace, Acox2, Acp2, Acta2, Adh4, Adhfe1, Adi1, Auh, Aifm1, Ak2, Ak3, Akap4, Akap8l, Akr1d1, Alb, Aldh3a2, Amacr, Anapc2,
Ang, Anp32a, Aox1, Apcs, Apoa1, Apoa5, Apoc1, Aqp5, Arg1, Asgr1, Asgr2, Asic3, Atp13a1, Atp5f1a, Atp5f1c, Atp5f1d, Atp5mc1, Atp5mc2, Atp6v0b, Azgp1, Bach1, Bri3, Bsg, C10h5orf15, C13h1orf115,
C1h19orf12, C1qa, C1qb, C1qc, C1s, C2, C3, C4bpa, C4bpb, C5h1orf50, C9, Ca3, Canx, Ccdc12, Ccdc126, Ccdc47, Ccs, Cd302, Cd74, Cdh1, Cebpa, Cela1, Cenpi, Cfi, Cfl1,
Chdh, Churc1, Cideb, Cisd3, Cldn3, Clta, Clu, Cnpy3, Col18a1, Col4a1, Comt, Cope, Cops9, Copz1, Cp, Cpb2, Cpn1, Cpt1a, Csrp1, Cstb, Ctsh, Cxcl1, Cxcl12, Cyp1a2, Cyp2c6,
Cyp4f6, Cyp51, Dcxr, Ddx6, Decr1, Degs1, Dhrs3, Dnajc3, Dusp3, Ebp, Ece1, Echs1, Eci3, Eef1g, Eef2, Emc10, Emc3, Ephx1, Erlin1, Erp29, Etfb, Ewsr1, F10, F5, Fabp1,
Fabp7, Fads1, Fads2, Fah, Fahd1, Fam111a, Fam32a, Fbp1, Fcgrt, Fcna, Fdft1, Fetub, Fgb, Fkbp11, Fkbp1a, Fmo3, Fmo5, Foxa2, Furin, Gabarap, Gamt, Gc, Gcgr, Gch1, Gda,
Gdf15, Gdi2, Gjb1, Gmppa, Gne, Gsr, Gucy1b2, Hacl1, Herpud1, Hexa, Hhex, Hmgb1, Hmgcr, Hmgcs1, Hmgn1, Hmox1, Hp, Hpn, Hprt1, Hsd17b2, Hsd17b6, Hspa5, Id3, Idi1, Immt,
Irf7, Itih4, Itm2c, Ivd, Kdelr1, Kdelr2, Khk, Klf9, Pnp, Klkb1, Lamp1, Lcat, Lgals3bp, Lipc, LOC100910973, LOC679725, Lrp1, Lrpap1, Lss, Macroh2a1, Marveld1, Masp2, Med23, Mgmt, Mgst1,
Mpc1, Mpnd, Mpp1, Mrpl43, Mrps28, Mrps5, Msmo1, Mtarc1, Mtarc2, Mtor, Mvd, Mvk, Mxd4, Myh9, Ncln, Ndufa3, Ndufa5, Ndufs2, Nfib, Nherf1, Ninj1, Nipsnap3a, Nit1, Nit2, Npc2,
Nsdhl, Nsmaf, Nudcd1, Oaf, Oas1k, Orm1, Os9, Osgin1, P4hb, Pabir1, Palmd, Pck1, Pcolce, Pdia3, Pemt, Pigr, Plbd2, Pmm2, Pmpca, Pmvk, Pold4, Polg, Ppif, Ppp1ca, Proc,
Prxl2b, Psma5, Psmb3, Psmb4, Psmb9, Psmc2, Psmd2, Ptgis, Pts, Pttg1ip, Puf60, Pxmp2, Rab17, Rab29, Rab5if, Ran, Rbp1, Rcl1, Rdh11, RGD1565157, Rnf10, Rnpep, Rpl10a, Rpl29, Rpl35a,
Rpl39, Rpl6, Rps10, Rps11, Rps15, Rps17, Rpsa, Rrbp1, S100a16, S100b, Samm50, Sc5d, Scarb1, Sdc2, Sdf2l1, Sec11a, Selenoh, Selenow, Septin2, Serpina11, Serpina3c, Serpina3m, Serpina3n, Serpind1, Serping1,
Sigmar1, Slc10a1, Slc22a1, Slc22a18, Slc22a7, Slc25a10, Slc25a30, Slc27a2, Slc2a2, Slc38a3, Slc38a4, Slc66a2, Slco2b1, Slpi, Smim14, Smpd1, Snw1, Sparc, Sqor, Srd5a1, Ssr2, Ssr3, Stap2, Stard10, Stat2,
Stat3, Stmn1, Strn4, Suclg1, Sult1a1, Sumo3, Timm10, Timm13, Timm8a1, Tln1, Tmbim6, Tmed2, Tmem150a, Tmem176a, Tmem248, Tmem53, Tmt1a, Tnfrsf9, Tpcn1, Tpsb2, Tpt1, Tspan12, Tst, Ube2b, Ube2l6,
Ube2r2, Ugp2, UGT1A6, Upb1, Uqcrc2, Use1, Uso1, Usp18, Vdac2, Vtn, Wbp2, Wdr83os, Ybx1

Down-regulated or lower (237):
Rps8, Nudt7, Pgk1, Mal2, Glyatl2, Pxmp4, Pon1, Bzw1, Fmo1, Prdx4, Tfam, Aif1, Haao, Ankrd13c, Peli1, Lrpprc, Rps6, Mag, Rpl12, Mrps7, Uox, Scn4a, Nlgn2, Sephs2, Pfdn5,
Mat1a, Atp5pb, Pecr, Bmal1, Psmg1, Cth, Gstm1, Gsta3, Pitpnb, Tubb4b, Notch2, Shfl, Eef1b2, Cyp3a18, Pbld1, Gnmt, Psma6, Pgrmc1, Xpo7, Ldhal1, Akr1c14, Ndufb8, Bckdhb, LOC120101643, Cyp3a23-3a1, Serpina10,
Adtrp, Nedd4, Fam98a, Tmem256, St3gal6, Pklr, Cyp7a1, Itpa, Lage3, Inhbe, Mrps23, Gbe1, Cept1, Ppa1, Stt3b, Pdia5, Dnpep, Sccpdh, Kcna2, Txn1, Cyp2c22, Adora3, Tat, Alad, Smad5,
Pnrc2, Bkgd, Slc39a8, Acox1, Ugdh, Paxx, Nme3, Babam2, Hadh, Atp5po, Ccl6, Rpl10, Perp, Gckr, Hsbp1, Kmo, Hspb3, Nipsnap1, Itih3, Glod5, Ugt2b15, Ppp1r3c, Tacr1, Gstt3, Dgat2,
Diaph1, Fahd2a, Adh1c, Rps19, Hspe1, Tmcc2, Atp6ap2, Kynu, Snrnp25, Ephx2, Agxt2, Otc, Ibsp, Zfand6, Rarres2, Itgb1, Swi5, Clpx, Tuba1b, Prdx1, Ndufb10, Dnajc15, Cyp2c11, Abcb11, Ftcd,
Tbca, Dapk1, Nfe2l2, G0s2, Isca2, Mogs, Avpr1a, Myadm, Map2k5, Cd14, Psmb7, Hrg, Mrpl16, Pccb, Sult2a1, Pah, Slc25a25, Tent2, Sar1b, Rps3a, Acaa2, Alas2, Eif4g2, Ndufb11, Dpys,
Selenof, Tram1, RGD1564906, Tcp1, Cisd1, Capn15, Kctd6, Pyroxd2, Plk2, Cyp2e1, Reep6, RGD1561181, Vdac3, Acadm, Tmed9, Xylb, Ces1c, Vegfa, Hao2, Slc25a3, Pacc1, Apoa2, Mrpl14, Tfrc, Mrpl9,
Tsku, Polg2, Pgap6, Slco1a1, Pgcka1, Acsl4, Esd, Nrep, Nr0b2, Mrps33, Thada, Rpl32, Rpl23, Rrp7a, Hspa8, Gclc, Crot, Gars1, Grpel1, Tsc22d1, Popdc2, Cmbl, Sod1, HSD3B, Hmga2,
Ldha, Chst10, Rps20, Sert1, Selenop, Prph, Acadl, Adipor2, Cdc42, Me1, Cyb5a, G6pc1, Adprs, Crem, Slc25a33, C1qbp, Tmem97, Tmem11, Insig2, Marchf6, Sub1, Ahcy, Pcyt1a, Btf3, Apoe,
Mrpl28, Psmc5, Tmed7, Sult1e1, Phb2, Aldh6a1, Sorbs2, Rnase4, Icam1, Ipo7, Luc7l2

Gene set: Cytarabine-487 mg/kg in Saline-Rat-Liver-1d
